Set: CPC016 MCF7 24H-teniposide-10.0
Species: Homo sapiens
Database: Enrichr library LINCS L1000 Chem Pert
Set type: genes differentially expressed after treatment with a drug or compound
Resource: https://clue.io/

Up-regulated or higher (84):
- GNA11 (G protein subunit alpha 11)
- DCAF11 (DDB1 and CUL4 associated factor 11)
- DGCR6L (DiGeorge syndrome critical region gene 6 like)
- SLC26A1 (solute carrier family 26 member 1)
- BLVRB (biliverdin reductase B)
- APEH (acylaminoacyl-peptide hydrolase)
- ANXA2P1 (annexin A2 pseudogene 1)
- CAPG (capping actin protein, gelsolin like)
- PLEKHH3 (pleckstrin homology, MyTH4 and FERM domain containing H3)
- RTN3 (reticulon 3)
- ATP2B2 (ATPase plasma membrane Ca2+ transporting 2)
- CCDC106 (coiled-coil domain containing 106)
- APOE (apolipoprotein E)
- LAMB4 (laminin subunit beta 4)
- DDB2 (damage specific DNA binding protein 2)
- IQGAP1 (IQ motif containing GTPase activating protein 1)
- CALU (calumenin)
- GK (glycerol kinase)
- GABRB3 (gamma-aminobutyric acid type A receptor subunit beta3)
- ITGB1 (integrin subunit beta 1)
- COPZ2 (coat protein complex I subunit zeta 2)
- IFT122 (intraflagellar transport 122)
- NPAT (nuclear protein, coactivator of histone transcription)
- HDGFL3 (HDGF like 3)
- TMEM59L (transmembrane protein 59 like)
- UBQLN2 (ubiquilin 2)
- DKK3 (dickkopf Wnt signaling pathway inhibitor 3)
- CAST (calpastatin)
- ADCYAP1 (adenylate cyclase activating polypeptide 1)
- PRKAG2 (protein kinase AMP-activated non-catalytic subunit gamma 2)
- TAF1A (TATA-box binding protein associated factor, RNA polymerase I subunit A)
- TAF1D (TATA-box binding protein associated factor, RNA polymerase I subunit D)
- KXD1 (KxDL motif containing 1)
- RAD50 (RAD50 double strand break repair protein)
- ETV2 (ETS variant transcription factor 2)
- TRIO (trio Rho guanine nucleotide exchange factor)
- RFPL2 (ret finger protein like 2)
- FOXC2 (forkhead box C2)
- SH3BP5 (SH3 domain binding protein 5)
- CDKN2D (cyclin dependent kinase inhibitor 2D)
- HTR5A (5-hydroxytryptamine receptor 5A)
- ENDOU (endonuclease, poly(U) specific)
- ELAVL1 (ELAV like RNA binding protein 1)
- OGFRL1 (opioid growth factor receptor like 1)
- CFH (complement factor H)
- SLC29A1 (solute carrier family 29 member 1 (Augustine blood group))
- PNP (purine nucleoside phosphorylase)
- NOSIP (nitric oxide synthase interacting protein)
- SLC27A3 (solute carrier family 27 member 3)
- L1CAM (L1 cell adhesion molecule)
- FOXL1 (forkhead box L1)
- HSPA13 (heat shock protein family A (Hsp70) member 13)
- CDH8 (cadherin 8)
- GATA1 (GATA binding protein 1)
- TMT1A (thiol methyltransferase 1A)
- TRIM13 (tripartite motif containing 13)
- BNC2 (basonuclin zinc finger protein 2)
- H2BC8 (H2B clustered histone 8)
- RNASEH2A (ribonuclease H2 subunit A)
- TDRD3 (tudor domain containing 3)
- IER3 (immediate early response 3)
- FAM135A (family with sequence similarity 135 member A)
- EI24 (EI24 autophagy associated transmembrane protein)
- GNRHR (gonadotropin releasing hormone receptor)
- AP1S1 (adaptor related protein complex 1 subunit sigma 1)
- SYK (spleen associated tyrosine kinase)
- ZNF83 (zinc finger protein 83)
- OPRM1 (opioid receptor mu 1)
- HIGD1B (HIG1 hypoxia inducible domain family member 1B)
- GUCY1B1 (guanylate cyclase 1 soluble subunit beta 1)
- FDFT1 (farnesyl-diphosphate farnesyltransferase 1)
- EPHX2 (epoxide hydrolase 2)
- CRYZ (crystallin zeta)
- RAC2 (Rac family small GTPase 2)
- KNL1 (kinetochore scaffold 1)
- RSU1 (Ras suppressor protein 1)
- CRX (cone-rod homeobox)
- FASTKD2 (FASTK mitochondrial RNA regulator 2)
- PTPRC (protein tyrosine phosphatase receptor type C)
- GRIK1 (glutamate ionotropic receptor kainate type subunit 1)
- CCR9 (C-C motif chemokine receptor 9)
- CELF2 (CUGBP Elav-like family member 2)
- PLXDC1 (plexin domain containing 1)
- CREB1 (cAMP responsive element binding protein 1)

Down-regulated or lower (232):
OXCT1, GPX7, H2AC8, AGGF1, ARHGEF40, CIAO3, COX11, FRAT2, HROB, MAPKBP1, CHRNA4, JMJD6, ELK4, TIMM17B, C2CD2, H2AC6, ASB1, TENT4A, ARSB, MBTPS1, DLX4, ANKLE2, CD7, CES3, CNTLN,
EGFR, CD4, TSPAN4, ALAD, PIP4K2B, PPBP, HAMP, C7, DNAJC9, ATP2A3, GORASP2, HYOU1, BCL6, KHDC4, ARIH2, CDC42EP3, CDYL, CD3G, KIFBP, ARFGEF2, ADSS2, ARL6IP4, CNIH1, ATM, GPR25,
ZNHIT3, ADCY1, ABCC8, WASF3, AKTIP, ALOX12, HNRNPC, IFNA2, ANKRD27, ELMO1, ARL1, IARS2, PSME2, FRAT1, CDKL5, ARMCX5, ELSPBP1, DEGS1, CDK2, ABCC6, KNOP1, TRAM2, ABHD2, FXYD3, GPATCH3,
COL4A6, STAT5B, APPBP2, GABRA5, CDK16, ASTN1, GNG11, ARMC9, CIC, AMH, CAMK2G, CACNG1, CDC123, GTF2H5, CAPNS1, APAF1, BACH1, DAXX, APP, CHD3, AP1M2, EIF4G1, FBRS, ADRB2, ATN1,
GRIA2, GSTA1, COL5A1, BAD, ELF5, CAPRIN1, DCAKD, GABRG2, DOT1L, DBN1, ANXA2, CSH1, ATP6V0A1, GNPDA1, AGXT, ATP5MJ, ARHGAP35, ALDH3B1, CDC14A, CLDN9, ATP2C1, ATP9A, COA1, H2AZ2, CD47,
RPN1, CETP, PRKACA, CYP3A43, GTF2A1, ADAM5, ADD3, CD6, MTNAP1, CRYAB, ATP5PB, ALOX12B, FERMT2, GK, GUCY1A2, TFDP1, CDH18, AMD1, SGF29, ANXA3, DUSP3, NUSAP1, CD86, ZNHIT6, MRM2,
STK25, CHST3, FBN1, GMPR2, ACTR5, CPA2, GPLD1, TAOK2, AMBRA1, CACNA1I, GRK3, ARHGDIB, ARHGEF10, CHKA, GUCA2B, ACTB, DBP, ARHGAP26, CXCL1, CLEC5A, EIF3H, GPAA1, ADGRE3, DSP, ACOT13,
ANKHD1, FOLH1, GMIP, CDC16, PPP1R13B, ZNF79, ZNHIT2, RECK, MACF1, GOLGA7, BTN3A1, CHIC2, CREBZF, ZC2HC1C, AGK, PTPRC, GTPBP4, BCAR3, CALR, GNB3, FGFR2, MSH6, CLINT1, FGF18, ANKRD36BP2,
TENT5A, EPHA4, GNAS, ETF1, CRYBB1, MYL9, ERI2, ANXA5, HOXC4, CYP2D6, ARMC8, H2BC5, ZNF783, NGRN, SNCA, EED, AP4S1, LRRC41, GAS7, ANKRD12, SACK1E, ARAP2, CD84, GABPB1, H2BC9,
ASNS, CDC6, GFI1B, FUBP1, CENPA, FUT2, CLCNKB
